# AE-38-QT35_0.01uM

Organism: Homo sapiens
Source: Harmonizome dataset NIBR DRUG-seq U2OS MoA Box Gene Expression Profiles
Set type: drug perturbation
Association: gene-drug perturbation associations by differential expression of gene following drug perturbation
Measurement: gene expression by RNA-seq

Dose=0.01uM, ML324, KDM4E targeting KDM4E (Novartis, 44143209)

Increased expression (6):
- RPL13A (ribosomal protein L13a)
- PSMD12 (proteasome 26S subunit, non-ATPase 12)
- TRMT112 (tRNA methyltransferase activator subunit 11-2)
- RPS21 (ribosomal protein S21)
- TMEM258 (transmembrane protein 258)
- TMSB10 (thymosin beta 10)

Link: https://pubchem.ncbi.nlm.nih.gov/compound/44143209
